# Genes Up-Regulated In Expression In Striatum Of 90 D HdhQ111 HD Mice With mGluR5 WT Background GSE50379

Organism: Mus musculus
Source: Enrichr library HDSigDB Mouse 2021
Set type: gene signatures collected for Huntington's disease research
Resource: https://www.hdinhd.org/

Genes (45):
Aoah, Cfap54, Psmd6, Glo1, Chmp4c, Masp2, Ermard, Kcnj10, Trat1, Fggy, Mrpl20, Cpq, Dpy19l1, Baalc, Prss41, Slc6a16, Glp1r, Adora2b, Aldh1a7, Fxyd2, Mxra8, Abi3bp, Mpzl2, Eqtn, Cdv3,
Klk6, Snrpe, Sstr5, Ddit4l, Adcy1, Abhd14a, Plek, Hpgd, Upk1b, Abhd10, Ltn1, Abhd14b, Slc37a4, Cd72, Fut10, Fndc1, Nsun7, Gstp1, Bank1, Obscn

Study: GSE50379
